# Alzheimer Disease Down-Regulated Genes In CA1 Area Of Hippocampus Blalock PMID14769913

Organism: Homo sapiens
Source: Enrichr library HDSigDB Human 2021
Set type: gene signatures collected for Huntington's disease research
Resource: https://www.hdinhd.org/

Genes (1312):
AASDHPPT, ABAT, ABCB1, ABCB4, ABCC4, ABCE1, ABHD14A, ABHD6, ACAD8, ACAT1, ACHE, ACO2, ACOT1, ACOT13, ACOT2, ACOT7, ACP1, ACSL3, ACTL6B, ACTN1, ACTR10, ACTR1A, ACTR1B, ACTR2, ACTR3,
ACTR3B, ACY1, ACYP2, ADAM17, ADAM23, ADCY2, ADCY9, ADGRB2, ADGRB3, ADGRL2, ADGRL3, ADH5, ADI1, ADIPOR1, ADK, ADORA2B, AGAP2, AHSA1, AK5, AK6, AKAP11, AKAP12, AKTIP, ALDH2, ALDH5A1,
ALDOC, ALG8, ALOX5AP, AMFR, AMY1A, AMY1B, AMY1C, AMY2A, AMY2B, ANAPC13, ANK3, ANO3, ANXA2, ANXA2P2, ANXA7, AP2B1, AP2M1, AP2S1, AP3B2, AP3S1, AP4S1, APBA2, APC, APEX1, APLP2,
APOLD1, APP, ARCN1, ARF1, ARF3, ARF4, ARF5, ARFGEF2, ARHGEF3, ARHGEF4, ARHGEF9, ARIH2, ARL1, ARL4C, ARMCX1, ARNT2, ARPC1A, ARPC2, ARPC3, ARPC5, ARPC5L, ARPP19, ASAH1, ASF1A, ASH2L,
ASIC2, ASPH, ASTN1, ATIC, ATP13A2, ATP1A2, ATP1B1, ATP2A2, ATP2B1, ATP2B2, ATP2C1, ATP5F1A, ATP5F1B, ATP5F1C, ATP5F1E, ATP5F1EP2, ATP5IF1, ATP5MC3, ATP5MF, ATP5MG, ATP5MGL, ATP5MJ, ATP5PB, ATP5PD, ATP5PF,
ATP5PO, ATP6AP1, ATP6AP2, ATP6V0C, ATP6V1A, ATP6V1C1, ATP6V1D, ATP6V1E1, ATP6V1F, ATP6V1G2, ATP6V1H, ATP8A2, ATR, ATRN, ATRX, ATXN1, ATXN10, AUH, AXL, AZIN1, B2M, B3GALT2, B4GALNT1, B4GALT6, BABAM2,
BAG5, BAG6, BBLN, BCAN, BCAP29, BCAS2, BCL11A, BCL11B, BCL7B, BECN1, BET1, BEX1, BEX2, BEX3, BHLHE40, BLZF1, BNIP3, BNIP3L, BRINP1, BSCL2, BSG, BSN, BTN2A1, BTN2A2, BTN2A3P,
BUB1B-PAK6, CA11, CAB39, CABP1, CACNB2, CACNG3, CACYBP, CADPS, CALM1, CALM2, CALM3, CAMK1G, CAMK2A, CAMKK2, CAND1, CAP1, CAP2, CAPNS1, CASD1, CASP8AP2, CCDC6, CCDC92, CCK, CCN3, CCNA1,
CCND2, CCNG2, CCNH, CCNL1, CCPG1, CCT2, CCT3, CCT4, CCT5, CCZ1, CCZ1B, CD200, CD59, CDC27, CDC40, CDC42, CDC5L, CDH10, CDH11, CDH13, CDH18, CDH8, CDK14, CDK16, CDK17,
CDK5, CDK5R1, CDK7, CDKN2D, CDO1, CDS2, CEPT1, CHCHD2, CHCHD2P9, CHGA, CHL1, CHMP2A, CHN1, CHP1, CHRDL1, CISD1, CKB, CKMT1A, CKMT1B, CKS2, CLASP2, CLDN10, CLIP1, CLIP3, CLTC,
CNKSR2, CNNM1, CNOT7, CNPY2, CNR1, CNTNAP2, COA3, COL4A1, COL5A2, COMMD3, COPA, COPS4, COPS5, COPS7A, COPS8, COX11, COX4I1, COX5A, COX5B, COX6A1, COX6B1, COX6C, COX7A2, COX7A2L, COX7A2P2,
COX7B, COX7C, COX8A, COXFA4, CPNE6, CPSF6, CRH, CRIM1, CRMP1, CRNKL1, CRYM, CRYZ, CS, CSE1L, CSNK1G3, CSNK2A1, CSNK2A3, CSPG5, CTNNA2, CUL1, CUL2, CUTA, CXCL14, CYC1, CYCS,
CYP26B1, DARS1, DCAF6, DCTN2, DCTN6, DDN, DDOST, DDT, DDTL, DDX1, DDX47, DDX5, DEAF1, DEGS1, DENND4A, DGKB, DGUOK, DHCR7, DIMT1, DIO2, DIPK1A, DIRAS2, DLAT, DLD, DLG2,
DLGAP1, DLGAP2, DMD, DMTN, DMXL2, DNAJA1, DNAJB9, DNAJC12, DNAJC6, DNAJC8, DNM1L, DOCK3, DPY30, DRAP1, DSC2, DUSP5, DUSP6, DYNC1H1, DYNC1I1, DYNC1I2, DYNC1LI1, DYNC2LI1, DYNLL1, DYNLRB1, DYNLT3,
DZIP1, EBP, ECH1, ECT2, EDN3, EEF1E1, EFNB2, EID1, EIF1B, EIF2AK1, EIF2B1, EIF2B3, EIF2S1, EIF3D, EIF3K, EIF5, EIF6, ELAVL4, ELMO1, ELMO2, ELOVL2, ELOVL4, ENC1, ENO2, ENOPH1,
ENSA, ENTPD3, ENY2, EPCAM, EPHA4, EPHA7, EPHB2, EPS15, ERGIC2, ESD, ETFA, ETS2, EXOC1, F8, F8A1, F8A2, F8A3, FABP3, FABP7, FAIM2, FAM162A, FAM216A, FAM32A, FARS2, FBXL2,
FBXO21, FBXO3, FBXW7, FCER1G, FCGR1A, FCGR1BP, FECH, FERMT2, FGF13, FGFR3, FH, FHIT, FHL1, FIBP, FKBP1B, FKBP3, FLRT2, FN1, FOXG1, FSD1, FUCA1, FXYD6, FXYD6P3, FXYD7, G3BP2,
GAA, GABBR1, GABBR2, GABRA2, GABRB3, GAD1, GAD2, GADD45GIP1, GALC, GAP43, GAPDH, GASK1B, GCH1, GET1, GET3, GGCX, GHITM, GLO1, GLOD4, GLRB, GLRX, GLS, GLT8D1, GLUD1, GLUD2,
GLUL, GMPR2, GNA14, GNAL, GNAO1, GNAS, GNB1, GNG3, GOLT1B, GORASP2, GOT1, GOT2, GPAA1, GPC5, GPI, GPM6A, GPR22, GRIA1, GRIA2, GRIA3, GRIN2A, GRPEL1, GSPT2, GSTM3, GSTO1,
GTF2A2, GUCY1B1, GUK1, H2AZ2, HADH, HBA1, HBA2, HBB, HBD, HCCS, HDGFL3, HERC1, HERC2, HEXB, HEY1, HIGD1A, HINT1, HLTF, HMG20A, HNRNPC, HNRNPCL1, HNRNPCL2, HNRNPCL4, HNRNPD, HNRNPDL,
HNRNPK, HNRNPR, HOPX, HPCA, HPCAL4, HPRT1, HS3ST2, HSD17B12, HSF2, HSP90AA1, HSP90AA4P, HSP90AB1, HSP90AB3P, HSPA13, HSPA14, HSPA4L, HSPA5, HSPA8, HSPA9, HSPD1, HSPE1, HSPH1, HTR2A, HTRA2, HYOU1,
IARS1, IDH3B, IDS, IFIT1, IFIT1B, IFNGR2, IFRD1, IFT25, IGF1, ILF3, IMP4, INA, IPO5, IPO7, IQCJ-SCHIP1, ISCU, ITGB1BP1, ITM2B, ITPKA, ITPR1, ITSN2, JAK2, JPH3, KALRN, KATNB1,
KCNAB1, KCNAB2, KCND2, KCNF1, KCNIP1, KCNJ3, KCNK1, KCNN2, KCNQ2, KDELR2, KHDRBS1, KIDINS220, KIF1B, KIF2A, KIF3C, KIF5C, KIFAP3, KIFBP, KIT, KL, KLC1, KPNA2, KPNA3, KPNB1, L1CAM,
LAMTOR2, LAMTOR3, LAMTOR5, LANCL1, LAPTM4B, LARGE1, LDB2, LDHA, LDOC1, LETMD1, LGALS8, LHX2, LMO4, LRP12, LRP1B, LRP8, LRPPRC, LRRC8B, LRRN3, LSM3, LSM4, LSM5, LTN1, LXN, LZTS1,
MACROH2A1, MAGED1, MAGEL2, MAN1A1, MAOA, MAP1A, MAP2K1, MAP2K4, MAP4K3, MAPK1, MAPK10, MAPK14, MAPK8IP1, MAPK9, MAPRE3, MARS1, MATK, MATR3, MCCC1, MCCC2, MCM4, MCTS1, MDH1, MDH2, ME1,
ME3, MECR, MED17, MED6, MEF2A, MEF2C, MEG3, MEMO1, MET, METAP1, METTL5, MFF, MFN1, MFSD2B, MGA, MGLL, MGST3, MICU1, MIR3064, MKKS, MLF2, MLLT11, MMD, MNDA, MOAP1,
MOB4, MOCS2, MOXD1, MPP1, MPPED1, MPV17, MRPL13, MRPL15, MRPL16, MRPL18, MRPL19, MRPL20, MRPL22, MRPL3, MRPL57, MRPS10, MRPS15, MRPS28, MSANTD3-TMEFF1, MSH2, MTCH2, MTERF3, MTF2, MTHFD1, MTMR1,
MTMR4, MTMR9, MTX2, MYL12A, MYL12B, MYT1L, NAA35, NAE1, NAP1L2, NARS1, NCAN, NCBP2, NCBP2L, NDEL1, NDFIP1, NDRG4, NDUFA10, NDUFA2, NDUFA3, NDUFA5, NDUFA7, NDUFA8, NDUFAB1, NDUFB1, NDUFB11,
NDUFB2, NDUFB3, NDUFB4, NDUFB5, NDUFB8, NDUFC2, NDUFC2-KCTD14, NDUFS2, NDUFS3, NDUFS4, NDUFV2, NECAP1, NEDD8, NEFH, NEFL, NEFM, NELL1, NELL2, NETO2, NEUROD1, NEUROD6, NF2, NFU1, NFYC, NIF3L1,
NIPSNAP1, NIPSNAP2, NIT2, NME1, NME1-NME2, NME2, NME2P1, NMNAT2, NNAT, NNT, NOLC1, NOS1AP, NPAS2, NPEPPS, NPTN, NPY, NQO1, NR2C1, NREP, NRGN, NRIP1, NRN1, NRSN2, NRXN1, NSFL1C,
NT5E, NUDT10, NUDT11, NUFIP1, NUMB, NUP153, OAT, OAZ2, OGA, OGT, OLFM1, OMG, OPA1, ORC3, ORC5, OSBPL10, OXCT1, OXR1, P4HA1, P4HTM, PAFAH1B1, PAIP1, PAK3, PAK6, PALM2AKAP2,
PAM, PANK4, PANX1, PAPSS1, PARP1, PCCA, PCCB, PCDH11X, PCDH11Y, PCDH7, PCDHA1, PCDHA10, PCDHA11, PCDHA13, PCDHA2, PCDHA3, PCDHA4, PCDHA5, PCDHA6, PCDHA7, PCDHA8, PCDHA9, PCDHAC1, PCDHAC2, PCLO,
PCMT1, PCNA, PCNT, PCP4, PCSK1, PCSK2, PDCD2, PDCD5, PDE2A, PDE4B, PDE4D, PDE4DIP, PDHA1, PDHB, PDHX, PDIA6, PDS5B, PEDS1, PEDS1-UBE2V1, PEG10, PEG3, PENK, PEX1, PEX11B, PEX19,
PEX3, PEX7, PFDN1, PFDN2, PFDN4, PFKM, PFN2, PGAM1, PGAM4, PGK1, PGM1, PGRMC1, PGS1, PHTF1, PI4KA, PIAS1, PIGK, PIGP, PIK3R4, PINK1, PIP5K1B, PIP5K1C, PITPNA, PITPNB, PITRM1,
PJA1, PKNOX2, PLCB1, PLCL2, PLK2, PMPCB, PNMA2, PNN, POLR2B, POLR2G, POLR2J, POLR2J2, POLR2J3, POLR2K, PON2, POP7, PPA1, PPIA, PPID, PPP1R11, PPP1R12A, PPP1R2, PPP1R2B, PPP1R2P1, PPP1R7,
PPP2CA, PPP2R2B, PPP2R5C, PPP2R5E, PPP3CA, PPP3CB, PPP3R1, PPT1, PRAF2, PRDX2, PRDX3, PRDX4, PREP, PREPL, PRKAR1A, PRKAR1B, PRKAR2B, PRKCB, PRKCI, PRMT1, PRPF19, PRPS1, PSAT1, PSD3, PSMA1,
PSMA5, PSMA7, PSMB2, PSMB3, PSMB4, PSMB5, PSMB6, PSMC2, PSMC6, PSMD1, PSMD10, PSMD11, PSMD12, PSMD14, PSMD6, PSME3, PSMG1, PSMG2, PSPC1, PTDSS1, PTEN, PTGER4, PTGES2, PTGES3, PTH2R,
PTK2B, PTN, PTPRE, PTPRN2, PTPRR, PTPRT, PTRH2, PTS, PTX3, PUM2, PYHIN1, QPCT, R3HDM1, RAB11A, RAB2A, RAB3A, RAB6A, RAB6C, RAB6D, RAB7A, RABEPK, RAD23B, RAD51C, RALB, RANBP2,
RANBP9, RAP1GDS1, RAPGEF4, RAPGEFL1, RASA4, RASA4B, RASAL1, RB1CC1, RBBP7, RBMX, RBX1, RCAN2, RCHY1, RCN2, RCOR1, RDH11, RECQL, REEP2, REEP5, RFC5, RFX5, RGS14, RGS2, RGS20, RGS4,
RGS7, RHEB, RIDA, RIMS2, RIPOR2, RIT2, RNASET2, RNF11, RNF14, RNF38, RNF5, RNF6, RNMT, ROBO1, ROCK2, RPE, RPEL1, RPL14, RPL15, RPL31, RPL35A, RPL38, RPL6, RPN2, RPP30,
RPRM, RPS21, RPS26, RPS26P11, RRAGA, RSU1, RTL8A, RTL8B, RTL8C, RTN1, RTN2, RTN3, RTN4, RUNDC3A, RUNX1T1, RUSC1, RXYLT1, S1PR1, SACS, SAMM50, SAP18, SAT1, SC5D, SCAMP1, SCAPER,
SCCPDH, SCFD1, SCG3, SCG5, SCHIP1, SCN1A, SCN2A, SCN3A, SCN3B, SCP2, SCRG1, SDHA, SDHB, SDHD, SEC13, SEC23B, SEC23IP, SEC31A, SEC61A2, SELENOF, SELENOT, SEM1, SEPTIN6, SERBP1, SERGEF,
SERINC3, SERPINI1, SEZ6L, SFPQ, SH3BGRL, SH3GLB2, SH3YL1, SHANK2, SHC3, SIRT3, SKAP2, SLC12A5, SLC1A1, SLC1A4, SLC25A11, SLC25A12, SLC25A14, SLC25A3, SLC25A32, SLC25A5, SLC30A9, SLC35A1, SLC35B1, SLC4A3, SLC6A1,
SLC9A6, SLCO1C1, SLIT2, SMAP1, SMARCA2, SMYD2, SNAP25, SNAPC5, SNCA, SNCG, SNN, SNORD61, SNRK, SNRNP27, SNRPA1, SNRPD2, SNRPN, SNTG1, SNU13, SNURF, SNX10, SNX3, SNX4, SOCS2, SON,
SORBS2, SORCS3, SPCS1, SPG21, SPINT2, SRD5A1, SRP19, SRP54, SRP72, SRPK2, SRPRA, SRSF2, SRSF3, SRSF5, SSB, SSBP1, SSR1, SST, ST6GALNAC5, STAM, STAMBP, STAT1, STK24, STMN2, STMN3,
STOML1, STX1A, STXBP1, STXBP5L, SUB1, SUCLA2, SULT4A1, SUMO1, SUMO2, SUMO3, SUPT4H1, SUPT7L, SV2A, SV2B, SYN1, SYN2, SYNCRIP, SYNGR1, SYNGR3, SYNJ1, SYT1, SYT5, TAC1, TACC2, TACO1,
TAF9, TAGLN3, TARBP1, TASP1, TBCA, TBK1, TBPL1, TCEAL1, TCERG1, TDP2, TENM1, TERF2IP, TFDP1, TFDP3, TFRC, THOC5, THY1, THYN1, TIGAR, TIMM17A, TIMM23, TIMM23B, TLE5, TLK1, TM2D1,
TM2D3, TM6SF1, TMBIM6, TMED2, TMEFF1, TMEM126B, TMEM147, TMEM14A, TMEM208, TMEM50A, TMOD1, TMSB10, TNFRSF21, TOMM20, TOMM70, TOP1, TOR1A, TOX, TOX3, TPBG, TPD52L1, TPGS2, TPI1, TRIB1, TRIM32,
TRIM36, TRIM37, TRMT11, TRO, TRPC1, TRRAP, TSG101, TSNAX, TSPAN13, TSPAN3, TSPAN7, TSPOAP1, TSPYL1, TSPYL6, TTC1, TTC3, TUBB2A, TUBB2B, TUBB3, TUBB4B, TUBG2, TUFM, TXN, TXNDC9, UAP1,
UBA3, UBC, UBE2A, UBE2B, UBE2D3, UBE2E3, UBE2G1, UBE2M, UBE2N, UBE2NL, UBE2V2, UBL3, UBL5, UBP1, UBXN4, UCHL1, UCHL3, UGGT2, UGP2, ULK2, UPK3BL1, UQCC1, UQCR10, UQCR11, UQCRC1,
UQCRC2, UQCRH, UQCRHL, UQCRQ, UROS, USE1, USO1, USP10, USP14, USP15, USP25, USP32, USP33, USP6, USP9X, USP9Y, UTP18, UTP25, UXS1, VAMP1, VAMP2, VAMP7, VARS1, VBP1, VCP,
VDAC1, VDAC3, VEGFA, VIP, VLDLR, VMP1, VPS33B, VPS41, VSNL1, VWF, WASF1, WASHC3, WBP11, WBP4, WDHD1, WDR12, WDR7, WFDC1, WIF1, XK, XPO7, YIPF3, YME1L1, YPEL5, YWHAB,
YWHAH, YWHAZ, ZC3H15, ZFR, ZMAT3, ZMYM4, ZNF142, ZNF184, ZNF207, ZNF706, ZNHIT3, ZW10

Study: PMID:14769913
